CPC012 A375 6H-BRD-K03736784-10.0
Homo sapiens, Enrichr library LINCS L1000 Chem Pert

Set type: genes differentially expressed after treatment with a drug or compound
Resource: https://clue.io/

Up-regulated or higher (95):
- IFI44L (interferon induced protein 44 like)
- HLF (HLF transcription factor, PAR bZIP family member)
- SSTR3 (somatostatin receptor 3)
- IMPG1 (interphotoreceptor matrix proteoglycan 1)
- CXCR4 (C-X-C motif chemokine receptor 4)
- ADH5 (alcohol dehydrogenase 5 (class III), chi polypeptide)
- LLPH (LLP homolog, long-term synaptic facilitation factor)
- HNF4G (hepatocyte nuclear factor 4 gamma)
- ATP9B (ATPase phospholipid transporting 9B)
- DCTN5 (dynactin subunit 5)
- SIKE1 (suppressor of IKBKE 1)
- RPA1 (replication protein A1)
- CNOT8 (CCR4-NOT transcription complex subunit 8)
- PVR (PVR cell adhesion molecule)
- IFT81 (intraflagellar transport 81)
- TGM2 (transglutaminase 2)
- NREP (neuronal regeneration related protein)
- PTK2B (protein tyrosine kinase 2 beta)
- OR10H2 (olfactory receptor family 10 subfamily H member 2)
- AKAP9 (A-kinase anchoring protein 9)
- NR2E3 (nuclear receptor subfamily 2 group E member 3)
- RFPL2 (ret finger protein like 2)
- MTCL1 (microtubule crosslinking factor 1)
- TMEM267 (transmembrane protein 267)
- NPEPL1 (aminopeptidase like 1)
- SLC3A2 (solute carrier family 3 member 2)
- IGFBP1 (insulin like growth factor binding protein 1)
- PWP1 (PWP1 homolog, endonuclein)
- TNK2 (tyrosine kinase non receptor 2)
- ZNF10 (zinc finger protein 10)
- ERLIN1 (ER lipid raft associated 1)
- UBQLN2 (ubiquilin 2)
- ARHGEF6 (Rac/Cdc42 guanine nucleotide exchange factor 6)
- PPP2R2D (protein phosphatase 2 regulatory subunit Bdelta)
- AKAP8L (A-kinase anchoring protein 8 like)
- GRID2 (glutamate ionotropic receptor delta type subunit 2)
- PLXNA1 (plexin A1)
- H4C4 (H4 clustered histone 4)
- PKLR (pyruvate kinase L/R)
- ETV2 (ETS variant transcription factor 2)
- APOE (apolipoprotein E)
- DICER1 (dicer 1, ribonuclease III)
- UBE2C (ubiquitin conjugating enzyme E2 C)
- RPL18 (ribosomal protein L18)
- NABP2 (nucleic acid binding protein 2)
- SPPL2B (signal peptide peptidase like 2B)
- C6orf62 (chromosome 6 open reading frame 62)
- RASGRP2 (RAS guanyl releasing protein 2)
- LAP3 (leucine aminopeptidase 3)
- HSP90B1 (heat shock protein 90 beta family member 1)
- EPOR (erythropoietin receptor)
- MSX1 (msh homeobox 1)
- SLC35A1 (solute carrier family 35 member A1)
- PVALB (parvalbumin)
- WASHC4 (WASH complex subunit 4)
- ADAMTS1 (ADAM metallopeptidase with thrombospondin type 1 motif 1)
- ITGA2B (integrin subunit alpha 2b)
- COLEC12 (collectin subfamily member 12)
- DSG2 (desmoglein 2)
- ATP2A3 (ATPase sarcoplasmic/endoplasmic reticulum Ca2+ transporting 3)
- DTNA (dystrobrevin alpha)
- RREB1 (ras responsive element binding protein 1)
- ELAC2 (elaC ribonuclease Z 2)
- AP2S1 (adaptor related protein complex 2 subunit sigma 1)
- HEMK1 (HemK methyltransferase 1, mitochondrial release factors N(5)-glutamine)
- GYPB (glycophorin B (MNS blood group))
- VWA7 (von Willebrand factor A domain containing 7)
- CXCR3 (C-X-C motif chemokine receptor 3)
- DAP (death associated protein)
- AURKB (aurora kinase B)
- ZNF586 (zinc finger protein 586)
- RRN3 (RNA polymerase I transcription factor RRN3)
- ODR4 (odr-4 GPCR localization factor homolog)
- MPP3 (MAGUK p55 scaffold protein 3)
- CDH3 (cadherin 3)
- HOMER2 (homer scaffold protein 2)
- TGFB2 (transforming growth factor beta 2)
- MNAT1 (MNAT1 component of CDK activating kinase)
- HAVCR1 (hepatitis A virus cellular receptor 1)
- C5 (complement C5)
- PATZ1 (POZ/BTB and AT hook containing zinc finger 1)
- DAZAP2 (DAZ associated protein 2)
- CLCC1 (chloride channel CLIC like 1)
- SLC52A1 (solute carrier family 52 member 1)
- UTP25 (UTP25 small subunit processome component)
- FN1 (fibronectin 1)
- P4HA2 (prolyl 4-hydroxylase subunit alpha 2)
- CRCP (CGRP receptor component)
- CD68 (CD68 molecule)
- PPP1R14B (protein phosphatase 1 regulatory inhibitor subunit 14B)
- DPT (dermatopontin)
- GAPDH (glyceraldehyde-3-phosphate dehydrogenase)
- REEP4 (receptor accessory protein 4)
- ERC2 (ELKS/RAB6-interacting/CAST family member 2)
- PRKCI (protein kinase C iota)

Down-regulated or lower (62):
ALDOA GRB10 ATP2C1 PRUNE1 DDX19A CHIC2 MAPKAPK2 HAND2 SESN1 LINC01565 ASF1B PPIA ARL1 ZNF862 TP53BP1 AGK DPM3 CCHCR1 EYA2 GRIK3 CTNNAL1 CDT1 CAPRIN1 EBP APOC4
H2BC8 EIF2B3 BCAT1 USP6NL ZNF83 FFAR2 GFER DCAF8 GINS3 RAB11B CCDC30 CHN2 ANKRD26 ATP6V0E1 HLA-DMA PSMG1 ALX3 ZNF821 KRTAP9-9 AMACR JADE2 TMCO1 CYLD ASGR2 SLC75A1
ATP2B1 CTTN FXYD6 BRCA2 CEACAM1 TLE6 COPB2 POP4 CTNND1 HS3ST1 PGRMC1 EFCAB14
